CPC014 PC3 24H-pz0013-10.0
Homo sapiens, Enrichr library LINCS L1000 Chem Pert

Set type: genes differentially expressed after treatment with a drug or compound
Resource: https://clue.io/

Up-regulated or higher (38):
DNMT1, ATF1, CDKN2D, CHEK1, C5, CCHCR1, LOX, WASHC3, CDHR1, MAIP1, SNCA, TANC2, PDLIM1, ASRGL1, MNAT1, CDC14B, RBM15B, FBXO9, AKR1C2, ENPP1, APOE, ADH5, PTK2B, CPD, B3GALT4,
CEP76, HNRNPH3, DLEC1, DMWD, CLCNKB, ADCY2, C2CD5, DNMT3L, DCUN1D4, ADD3, PAX4, GTF2H3, IMPG1

Down-regulated or lower (10):
- BABAM2 (BRISC and BRCA1 A complex member 2)
- C2CD2 (C2 calcium dependent domain containing 2)
- CDC42 (cell division cycle 42)
- GFI1B (growth factor independent 1B transcriptional repressor)
- GFRA2 (GDNF family receptor alpha 2)
- MYCBP (MYC binding protein)
- PSME2 (proteasome activator subunit 2)
- SEC61A2 (SEC61 translocon subunit alpha 2)
- SNTB2 (syntrophin beta 2)
- STAT5B (signal transducer and activator of transcription 5B)
